Set: CRCGN009_HEPG2_24H:F09
Species: Homo sapiens
Database: Harmonizome dataset Carcinogenome Chemical Perturbation Carcinogenicity Signatures
Description: DMSO perturbation at 24 h in HEPG2 (Carcinogenome)
Set type: small molecule perturbation
Association: gene-small molecule perturbation associations by differential expression of gene following small molecule perturbation
Measurement: gene expression by L1000 assay

Increased expression (29):
P4HTM RRS1 CHMP6 MAMLD1 E2F2 BZW2 EVL GFOD1 ADGRE5 HDGFL3 GNAI1 PPARG CXCR4 EPN2 DIPK1A HLA-DMA KIF5C NUDT9 STK10 CRTAP PLSCR1 ADGRL3 MCUR1 PMM2 SATB1
PFKL CCNF DCUN1D4 ADO

Decreased expression (30):
- LDHD (lactate dehydrogenase D)
- CDC20 (cell division cycle 20)
- ZNF586 (zinc finger protein 586)
- PCNA (proliferating cell nuclear antigen)
- CCNB2 (cyclin B2)
- MAPK13 (mitogen-activated protein kinase 13)
- SLC7A5 (solute carrier family 7 member 5)
- SLC25A13 (solute carrier family 25 member 13)
- ADI1 (acireductone dioxygenase 1)
- HACD3 (3-hydroxyacyl-CoA dehydratase 3)
- YTHDF1 (YTH N6-methyladenosine RNA binding protein F1)
- CNDP2 (carnosine dipeptidase 2)
- YME1L1 (YME1 like 1 ATPase)
- TLCD3A (TLC domain containing 3A)
- HSPB1 (heat shock protein family B (small) member 1)
- HERPUD1 (homocysteine inducible ER protein with ubiquitin like domain 1)
- FDFT1 (farnesyl-diphosphate farnesyltransferase 1)
- SIDT1 (SID1 transmembrane family member 1)
- GNAS (GNAS complex locus)
- CDKN1B (cyclin dependent kinase inhibitor 1B)
- HEATR1 (HEAT repeat containing 1)
- TMEM248 (transmembrane protein 248)
- ELOVL1 (ELOVL fatty acid elongase 1)
- RBM15B (RNA binding motif protein 15B)
- AIFM2 (AIF family member 2, ferroptosis suppressor)
- RFC2 (replication factor C subunit 2)
- TIMM10B (translocase of inner mitochondrial membrane 10B)
- TRAM1 (translocation associated membrane protein 1)
- FGFR4 (fibroblast growth factor receptor 4)
- HBE1 (hemoglobin subunit epsilon 1)
